# sulfamonomethoxine-3484

Organism: Homo sapiens
Source: Harmonizome dataset CMAP Signatures of Differentially Expressed Genes for Small Molecules
Set type: small molecule perturbation
Association: gene-small molecule associations by differential expression of gene following small molecule perturbation
Measurement: gene expression by microarray

Increased expression (98):
- ABCG1 (ATP binding cassette subfamily G member 1)
- MBD3 (methyl-CpG binding domain protein 3)
- CNR2 (cannabinoid receptor 2)
- SLC7A1 (solute carrier family 7 member 1)
- BORCS6 (BLOC-1 related complex subunit 6)
- RUNX1 (RUNX family transcription factor 1)
- PDE4B (phosphodiesterase 4B)
- ZDHHC14 (zDHHC palmitoyltransferase 14)
- SMG6 (SMG6 nonsense mediated mRNA decay factor)
- ITGA3 (integrin subunit alpha 3)
- KMT2A (lysine methyltransferase 2A)
- NAB2 (NGFI-A binding protein 2)
- NUDT7 (nudix hydrolase 7)
- CLN8 (CLN8 transmembrane ER and ERGIC protein)
- NF2 (NF2, moesin-ezrin-radixin like (MERLIN) tumor suppressor)
- RGS12 (regulator of G protein signaling 12)
- DAPP1 (dual adaptor of phosphotyrosine and 3-phosphoinositides 1)
- GTF2A1 (general transcription factor IIA subunit 1)
- KAZN (kazrin, periplakin interacting protein)
- KIAA0930 (KIAA0930)
- TOP3A (DNA topoisomerase III alpha)
- MAP4 (microtubule associated protein 4)
- FGFR4 (fibroblast growth factor receptor 4)
- TSGA10 (testis specific 10)
- EFNA3 (ephrin A3)
- BMP2K (BMP2 inducible kinase)
- GPR137 (G protein-coupled receptor 137)
- TRAPPC14 (trafficking protein particle complex subunit 14)
- RNF31 (ring finger protein 31)
- ALCAM (activated leukocyte cell adhesion molecule)
- TPMT (thiopurine S-methyltransferase)
- DSC3 (desmocollin 3)
- PRSS53 (serine protease 53)
- JADE2 (jade family PHD finger 2)
- PER1 (period circadian regulator 1)
- ITGA10 (integrin subunit alpha 10)
- PLK3 (polo like kinase 3)
- APOC1 (apolipoprotein C1)
- OSBPL10 (oxysterol binding protein like 10)
- VIM (vimentin)
- COL6A1 (collagen type VI alpha 1 chain)
- PPM1F (protein phosphatase, Mg2+/Mn2+ dependent 1F)
- CACNA1H (calcium voltage-gated channel subunit alpha1 H)
- TMPRSS15 (transmembrane serine protease 15)
- FUT4 (fucosyltransferase 4)
- MTCL1 (microtubule crosslinking factor 1)
- ABCC2 (ATP binding cassette subfamily C member 2)
- RNF39 (ring finger protein 39)
- KDM8 (lysine demethylase 8 (putative))
- GABRB2 (gamma-aminobutyric acid type A receptor subunit beta2)
- MUC1 (mucin 1, cell surface associated)
- NCOA2 (nuclear receptor coactivator 2)
- CHRNB1 (cholinergic receptor nicotinic beta 1 subunit)
- PSMB2 (proteasome 20S subunit beta 2)
- SIK3 (SIK family kinase 3)
- STK11 (serine/threonine kinase 11)
- JRK (Jrk helix-turn-helix protein)
- CDK12 (cyclin dependent kinase 12)
- SLC24A3 (solute carrier family 24 member 3)
- SPTAN1 (spectrin alpha, non-erythrocytic 1)
- COL1A1 (collagen type I alpha 1 chain)
- MYCL (MYCL proto-oncogene, bHLH transcription factor)
- ZNF862 (zinc finger protein 862)
- AAGAB (alpha and gamma adaptin binding protein)
- AMACR (alpha-methylacyl-CoA racemase)
- DENND2B (DENN domain containing 2B)
- ZNF500 (zinc finger protein 500)
- ERCC2 (ERCC excision repair 2, TFIIH core complex helicase subunit)
- MC1R (melanocortin 1 receptor)
- ARHGEF11 (Rho guanine nucleotide exchange factor 11)
- SNTA1 (syntrophin alpha 1)
- PARP1 (poly(ADP-ribose) polymerase 1)
- PDAP1 (PDGFA associated protein 1)
- TRMT9B (tRNA methyltransferase 9B (putative))
- IL5RA (interleukin 5 receptor subunit alpha)
- SGSH (N-sulfoglucosamine sulfohydrolase)
- IFT54 (intraflagellar transport 54)
- XRCC4 (X-ray repair cross complementing 4)
- B9D1 (B9 domain containing 1)
- CRYBG2 (crystallin beta-gamma domain containing 2)
- PDE10A (phosphodiesterase 10A)
- TRAF2 (TNF receptor associated factor 2)
- KCNH2 (potassium voltage-gated channel subfamily H member 2)
- TMC6 (transmembrane channel like 6)
- EXOC7 (exocyst complex component 7)
- BCKDHB (branched chain keto acid dehydrogenase E1 subunit beta)
- MARK4 (microtubule affinity regulating kinase 4)
- ABCA7 (ATP binding cassette subfamily A member 7)
- TLK1 (tousled like kinase 1)
- RIN2 (Ras and Rab interactor 2)
- RHEB (Ras homolog, mTORC1 binding)
- RGS10 (regulator of G protein signaling 10)
- ZNF609 (zinc finger protein 609)
- ZNF350 (zinc finger protein 350)
- CLBA1 (clathrin binding box of aftiphilin containing 1)
- RAD51 (RAD51 recombinase)
- KLHL22 (kelch like family member 22)
- TJAP1 (tight junction associated protein 1)

Decreased expression (100):
- IPO8 (importin 8)
- BAG4 (BAG cochaperone 4)
- ZNF180 (zinc finger protein 180)
- RBM41 (RNA binding motif protein 41)
- NT5DC3 (5'-nucleotidase domain containing 3)
- TRPM4 (transient receptor potential cation channel subfamily M member 4)
- MBNL3 (muscleblind like splicing regulator 3)
- CCDC121 (coiled-coil domain containing 121)
- ZNF480 (zinc finger protein 480)
- F3 (coagulation factor III, tissue factor)
- FKBP5 (FKBP prolyl isomerase 5)
- WDR33 (WD repeat domain 33)
- OSMR (oncostatin M receptor)
- SLC26A6 (solute carrier family 26 member 6)
- SCN1B (sodium voltage-gated channel beta subunit 1)
- FKBP10 (FKBP prolyl isomerase 10)
- TESC (tescalcin)
- CRELD1 (CRELD disulfide isomerase 1)
- MAPK12 (mitogen-activated protein kinase 12)
- S100A4 (S100 calcium binding protein A4)
- CENPO (centromere protein O)
- SLC9A2 (solute carrier family 9 member A2)
- RPGR (retinitis pigmentosa GTPase regulator)
- ABCC4 (ATP binding cassette subfamily C member 4 (PEL blood group))
- PRICKLE3 (prickle planar cell polarity protein 3)
- CLCN2 (chloride voltage-gated channel 2)
- MAP3K2 (mitogen-activated protein kinase kinase kinase 2)
- LOC257152
- ERMAP (erythroblast membrane associated protein (Scianna blood group))
- CTC1 (CST telomere replication complex component 1)
- DDX6 (DEAD-box helicase 6)
- ANKRD36 (ankyrin repeat domain 36)
- BAGE (B melanoma antigen)
- TNFRSF11A (TNF receptor superfamily member 11a)
- NIPSNAP2 (nipsnap homolog 2)
- CHRM3 (cholinergic receptor muscarinic 3)
- H4C4 (H4 clustered histone 4)
- LPAR4 (lysophosphatidic acid receptor 4)
- ATP8B2 (ATPase phospholipid transporting 8B2)
- IFT70A (intraflagellar transport 70A)
- ZNF510 (zinc finger protein 510)
- IGFBP6 (insulin like growth factor binding protein 6)
- SEMA4A (semaphorin 4A)
- NEAT1 (nuclear paraspeckle assembly transcript 1)
- CEP162 (centrosomal protein 162)
- C5AR2 (complement C5a receptor 2)
- MAB21L4 (mab-21 like 4)
- USP36 (ubiquitin specific peptidase 36)
- MBTPS2 (membrane bound transcription factor peptidase, site 2)
- ZNF552 (zinc finger protein 552)
- TMC5 (transmembrane channel like 5)
- GNL3LP1 (G protein nucleolar 3 like pseudogene 1)
- GALK1 (galactokinase 1)
- TOP6BL (TOP6B like initiator of meiotic double strand breaks)
- ZSCAN26 (zinc finger and SCAN domain containing 26)
- CCP110 (centriolar coiled-coil protein 110)
- SLC22A14 (solute carrier family 22 member 14)
- GTPBP2 (GTP binding protein 2)
- BBC3 (BCL2 binding component 3)
- NT5E (5'-nucleotidase ecto)
- TAGLN (transgelin)
- JMJD4 (jumonji domain containing 4)
- USP27X (ubiquitin specific peptidase 27 X-linked)
- GARRE1 (granule associated Rac and RHOG effector 1)
- LOC390998
- TUBA3C (tubulin alpha 3c)
- FAM131A (family with sequence similarity 131 member A)
- TRIM66 (tripartite motif containing 66)
- RPH3AL (rabphilin 3A like (without C2 domains))
- ABCA12 (ATP binding cassette subfamily A member 12)
- PTPN13 (protein tyrosine phosphatase non-receptor type 13)
- FOXC1 (forkhead box C1)
- SPINK4 (serine peptidase inhibitor Kazal type 4)
- TXLNG (taxilin gamma)
- RAB3D (RAB3D, member RAS oncogene family)
- EDAR (ectodysplasin A receptor)
- CRYBG3 (crystallin beta-gamma domain containing 3)
- SUZ12P1 (SUZ12 pseudogene 1)
- ARID3A (AT-rich interaction domain 3A)
- SND1-IT1 (SND1 intronic transcript 1)
- MMP9 (matrix metallopeptidase 9)
- HIRA (histone cell cycle regulator)
- METTL16 (methyltransferase 16, RNA N6-adenosine)
- ARMC6 (armadillo repeat containing 6)
- REEP4 (receptor accessory protein 4)
- GTF2I (general transcription factor IIi)
- OPA3 (outer mitochondrial membrane lipid metabolism regulator OPA3)
- TBC1D17 (TBC1 domain family member 17)
- HS1BP3 (HCLS1 binding protein 3)
- PLXNA3 (plexin A3)
- PRR7 (proline rich 7, synaptic)
- DUSP5 (dual specificity phosphatase 5)
- MAP4K2 (mitogen-activated protein kinase kinase kinase kinase 2)
- H2AC14 (H2A clustered histone 14)
- MITF (melanocyte inducing transcription factor)
- RASAL1 (RAS protein activator like 1)
- AP1G2 (adaptor related protein complex 1 subunit gamma 2)
- CTDP1 (CTD phosphatase 1)
- CHML (CHM like Rab escort protein)
- LZTS3 (leucine zipper tumor suppressor family member 3)
